CPC015 A549 24H-cgp 71683 hydrochloride-10.0
Homo sapiens, Enrichr library LINCS L1000 Chem Pert

Set type: genes differentially expressed after treatment with a drug or compound
Resource: https://clue.io/

Up-regulated or higher (87):
ABI2, ABI3BP, ABL1, ACKR4, ADA, ADCY2, ADD3, AGER, AKR1C2, ALDH3A2, AP3B1, ARHGAP28, ARID3B, ASCL1, ASRGL1, ATP6V1F, BHLHE40, BIRC2, BTF3P11, C2CD5, C5, CA12, CACYBP, CALM1, CBFA2T2,
CBLL1, CCDC93, CCL25, CD40, CDH2, CDK2, CEP68, CFAP45, CHCHD7, CHMP4A, CHRDL1, CIZ1, CLTA, CLU, CRISP1, DNAJC9, DNMT3L, DOCK6, DSG2, EIF1AX, ENSA, EP400, EPN2, EZH1, FBXL12,
GABRP, GDI2, GHR, GNB5, GP2, GRID2, GUCY1B2, HCG4B, HDC, ITGA5, ITGA6, KAZALD1, L1CAM, LOC145678, MIA2, MSH6, NARS1, NAXD, NOTCH1, NPBWR2, NPM1, NR0B1, NR0B2, PKP3, PMAIP1,
POLE2, PPP2R5D, PRKAG2, PTGER4, PTK2B, SNCA, STK10, TRIM13, TRIM2, WIPI1, XK, XPNPEP3

Down-regulated or lower (24):
CD47 ZC2HC1C DAXX FGF14 IL6ST CALCRL OXCT1 BCKDHB BMAL1 PSME2 IER3IP1 PHC1 WASF3 LAMB4 CLSTN1 AURKA CDC16 APAF1 FZD7 EID1 NRP1 EIF4EBP1 TRPM3 FAM149B1
